Organism: Homo sapiens
Source: Harmonizome dataset LINCS L1000 CMAP Chemical Perturbation Consensus Signatures
Set type: small molecule perturbation
Association: gene-small molecule associations by differential expression of gene following small molecule perturbation
Measurement: gene expression by L1000 assay

Increased expression (219):
TMEM106B, NUP54, SNRPD1, ZC2HC1A, LACTB2, DPY19L4, CBX3, LYPLA1, GNG10, RMDN1, C1orf174, FASTKD3, C1D, TOP2A, HMGB2, KLF5, ENY2, FPGT, TMBIM4, PCNP, NTAQ1, HMGXB4, OSGEPL1, GINS1, TIA1,
TFAM, SNRPG, HNF4A, ANAPC10, PKD1L1-AS1, ERH, WSB1, PSMC6, NUP42, TIPRL, ADH5, USP14, CAPZA2, UBE2W, RFK, MAD2L1, KLHL27, SLC25A32, ZWINT, ZMYM1, TRMT61B, MTCL2, KLF3-AS1, NEK7, HPF1,
RMI1, PBK, FZD6, LSM8, RFC4, NSL1, G0S2, ATF1, NIF3L1, PKN2, SPAG16, EBAG9, PCNA, CORO2A, CDKN3, ZNF226, TMX1, AZF1, RSRC1, NUP37, TCEAL1, GINS2, BOLA1, GEMIN2, HAT1,
RPA3, RDH14, EXOSC9, NUDT6, DEK, ZNF12, COMMD8, DNAJC24, HSD11B1, PTRH2, CDKN2AIP, CCNB2, AGGF1, CKS2, ACTR10, GPSM2, ARMC1, GREM2, PRPS2, PROX1, GTF2H3, TPM1, SLC25A24, SELENOF, THOC7,
ARPC1B, ZNF136, SUB1, DCK, HOXA10, GMFB, LSM6, SLC15A1, NDUFA5, CMC2, UEVLD, STXBP3, POP4, ECT2, CYRIB, ORC4, CDK1, ELP6, CLASRP, SREK1IP1, GPX2, MYL12B, RNF170, SDHD, IMPA1,
MPG, MTMR6, NDUFB5, RNF138, NME6, HSD17B11, ABHD11, TMEM267, SEC23A, RAD54B, TSPAN5, MRPS28, H2AZ1, COXFA4, AP1AR, CLEC7A, PFDN4, METAP1, SCG5, TMEM11, CCDC85B, CLDN5, PSMA6, GEMIN6, DEPDC1,
TCF21, GLS, VRK1, RAD21, ACTL6A, SNX4, MNAT1, CLDN7, NUCKS1, MRS2, ERO1A, STAM2, STAG2, NHLRC2, BCAP29, RB1, COX7A2, FAAP24, PPIC, TM2D1, MARCHF1, DECR1, FPGS, PAK1IP1, MAGOHB,
H1-0, CRBN, NPY5R, TNFRSF8, HMGN4, ESF1, TMEM260, GTPBP8, SMNDC1, TMEM165, ZNF248, SMARCE1, CHMP2B, KATNBL1, SNX2, HAUS4, MTDH, PMPCB, TMEM14B, ERI2, COPS4, TMEM50A, IL7, CTBS, LYRM2,
RBMX2, CDKN2C, DCLRE1A, DUSP11, TMEM168, TRAPPC3, TEX30, KRIT1, PLLP, CKS1B, PRMT3, CCZ1B, TRMT11, NEMF, GOLGA7, NTM, EXOSC8, FZD1, KRAS

Decreased expression (222):
IQGAP1, PPME1, CS, AARS1, HYOU1, HSPB1, MLEC, ADIPOR2, DRD3, HLA-B, UBR4, ORC1, BAG3, HLA-C, SPTAN1, SLC7A1, TRIP12, CD74, COPG1, RNF10, ZC3HAV1, NPLOC4, AFF1, WNK1, HLA-F,
C22orf46P, RACK1, IRGQ, LY9, AATF, MARS1, CYP26A1, RRP1B, GYS1, KLHL21, KRT76, SEC31A, ZNF609, TAPBP, TAS2R7, HOMER2, CYLD, DYNC1H1, XBP1, SEMA4A, PGD, MAN2B2, GLI3, ACLY, QDPR,
VCP, CD27, PRRC2B, UBAP2, SRPRA, EIF4B, LRRC59, PTOV1, HARS1, CLK3, HUWE1, PCNT, MYH6, PRPF8, SYNE3, GRB10, ATF7IP, ASCC2, CRTC3, GNRH1, RELA, FYCO1, RNF2, HLA-DQA1, C2CD3,
WIZ, NFE2L1, ARF1, HLA-E, HSP90AB1, HSPA1L, AP3D1, AP3B2, SND1, PDCD11, KRT75, ASAP3, PKD1P1, HSPA4, ZNF473, CNOT1, YARS1, TADA2A, P4HA2, FLII, HSPA6, MCM3AP, ATG13, MKNK2, ZBTB40,
FTSJ3, PAIP2B, TPP1, NPIPA1, FAF2, FLT3, TIMELESS, GRK4, OSBP, ATP5F1B, MBOAT7, DDX27, MAP4, UBAP2L, DOCK2, AEN, SAE1, KIF13B, SCARB1, NT5DC2, ELMO1, TMEM214, ALPK3, GLA, BAG6,
ISG20, ZFAND5, MYH9, ADAR, PSME3, ABCF1, DBN1, KCNAB3, HDLBP, CHD7, EEF2, EPRS1, BAZ2A, DESI1, DCAF1, ABTB2, ZFAND3, BRPF1, NOL9, MTOR, CCT3, PLEKHO2, UNC119B, CAMSAP1, UPF2,
KCNAB2, HSPB8, ATP2A2, RPAP1, BCL9, TSC1, HSPH1, ARMH3, ADGRG1, KLF8, CLTB, BTG2-DT, NXF1, CNGB1, PSEN2, PLAA, ARID3B, ESYT1, SCTR, GALNT10, LARP1, GCN1, ENTREP3, NOP53, DUSP14,
SEC16A, GPRASP1, SLC38A10, DPP3, PIP4K2B, SLC47A1, USP9X, IK, MEN1, DHX57, PLOD1, FAM117A, WDR1, ZNF106, PIP4K2A, BTNL2, ARHGAP1, HNRNPA1, LSS, GOLGA3, IL21R, AGPAT1, DNAJB1, RAPGEF2, AKR1B1,
TULP4, SERPINH1, CTRL, SCAMP3, NCDN, MARK4, CD300C, CRY2, ACADVL, CRNN, ACVR1B, GSPT1, CLN3, TMEM147, ZNF574, HSPA5, TATDN2, ARHGEF18, PITPNC1, TFE3, ZZEF1, ZBTB39

Gene set: BRD-K35001076
